Organism: Homo sapiens
Source: Harmonizome dataset LINCS L1000 CMAP Signatures of Differentially Expressed Genes for Small Molecules
Set type: small molecule perturbation
Association: gene-small molecule associations by differential expression of gene following small molecule perturbation
Measurement: gene expression by L1000 assay

Increased expression (590):
1060P11.3, AAMDC, ABAT, ABCG2, ABHD3, ABHD6, ABLIM1, ACAA2, ACO1, ACOT7, ACSBG1, ADARB1, ADD3, ADH1B, ADK, ADM, ADRB2, AGER, AGT, AKAP12, AKAP8L, AKR1B1, AKR1B10, ALDH1A2, ALDH6A1,
ALDOA, ALDOB, ALDOC, AMDHD2, AMIGO2, ANGPT1, ANOS1, ANPEP, ANXA1, ANXA2, ANXA2P2, ANXA3, ANXA5, ANXA6, AP3S1, APOB, AQP1, AQP4, ARC, AREG, ARHGAP29, ARL3, ASPN, ATF3, ATP1B1,
ATP6V1C1, ATP6V1D, AVPI1, B3GALNT1, BAMBI, BBX, BIK, BIRC2, BSG, BST2, BTG2, C3, C7, CA2, CADM1, CALCOCO2, CALM1, CAMK2N1, CAP1, CAPG, CAST, CAV1, CAV2, CCDC28A, CCK,
CCN1, CCN2, CCND3, CCNE2, CCNG2, CD24, CD47, CD52, CD55, CD59, CD72, CD9, CDC42, CDC5L, CDK7, CDKN1A, CDKN1C, CDR2, CEMIP2, CETN2, CFD, CHKA, CHMP1B, CHN2, CHRNA9,
CIB1, CITED2, CKB, CLDND1, CLU, CMAHP, COBL, COG5, COL14A1, COL2A1, COL8A2, COL9A3, COLEC11, COMP, CPD, CPVL, CREB3L2, CREG1, CREM, CRIP1, CRIP2, CRISPLD2, CRLF1, CSRP1, CSRP2,
CTH, CTNNAL1, CTR9, CTSA, CTSC, CTSV, CYB5A, CYB5R1, CYFIP2, DBI, DDIT4, DDX17, DDX3Y, DHCR7, DHRS11, DHRS2, DKK3, DLK1, DNAJB1, DNAJB4, DNAJB9, DNAJC6, DOCK9, DPP8, DRC9,
DSTN, DUSP14, DUSP5, DUSP6, EAF2, ECM2, EDNRB, EFEMP1, EFHD1, EFNB2, EIF1AY, EIF4A3, ELOVL5, ELP1, EMP1, ENAH, ENPP1, EPAS1, EPB41L2, ESYT1, EZR, FABP4, FABP5, FADS1, FAM107A,
FAM117A, FAR2, FBLN5, FDFT1, FILIP1L, FKBP1B, FLNA, FLRT3, FN1, FOS, FOSB, FOXF1, FOXO3, FOXO4, FUCA1, FYB1, G3BP1, G6PD, GADD45B, GALC, GALE, GALNT10, GALNT6, GAS6, GATA6,
GATM, GCH1, GFPT2, GLA, GLRX, GLS, GM2A, GMCL1, GMDS, GNAI2, GOLGA7, GOLGA8B, GOT1, GPC3, GPN3, GPR137B, GPRC5A, GPX3, GREM1, GRN, GSDMB, GSTM3, GSTP1, GUK1, GULP1,
GYPC, H1-2, H2AC11, H2AC6, H2BC5, H3-3B, H3C10, H4C8, HEBP1, HECA, HERC5, HES1, HIBCH, HLTF, HMGCS1, HMOX1, HPCAL1, HPS5, HS3ST2, HSD17B12, HSDL2, HSP90AA1, HSP90AB1, HSP90B1, HSPA1A,
HSPA2, HSPA4L, HSPA6, HSPA8, HSPH1, HTATIP2, ID2, IDH3A, IDI1, IDS, IER5, IFI27, IFI30, IFI44L, IFI6, IFT20, IFT57, IGF2BP3, IGFBP5, IGL, IL32, IL6, ILK, IMPA1, INHBA,
INSIG1, IQGAP2, ITFG1, ITGA6, ITM2A, ITM2C, JCHAIN, JPT1, JUN, JUNB, JUND, KCNAB2, KDM3A, KIAA0040, KLF2, KLF6, KRT7, L1CAM, LACTB2, LAMP5, LGALS1, LGALS3, LGALS4, LGMN, LIMA1,
LIMCH1, LIPA, LPIN1, LRRC15, LRRN3, LSR, LTA4H, MAB21L2, MACF1, MAGEA3, MAGEA6, MAGEB2, MAN1A1, MAN2A1, MAN2B1, MAOB, MAP1LC3B, MAP7, MAPKAPK2, MAPRE2, MAPT, MBNL2, MCL1, MCOLN1, MDH1,
ME1, MEG3, METRN, MGP, MGST3, MICA, MICB, MIR22HG, MKNK2, MLEC, MLF1, MOK, MPP1, MSMO1, MT1E, MT1F, MT1G, MT1H, MT1HL1, MT1X, MT2A, MTUS1, MXRA7, MYBL1, MYCBP,
NAT1, NCAM1, NDNF, NDRG2, NEAT1, NEBL, NECTIN3, NELL2, NET1, NEU1, NFATC3, NHERF1, NMT2, NMU, NOSIP, NOTCH1, NPC1, NPR3, NQO1, NQO2, NR4A1, NR4A2, NR4A3, NRCAM, OAT,
OGA, OLFM1, OPN3, OPTN, OSBPL1A, OSBPL3, OSER1, OSTM1, PALLD, PAPSS1, PBXIP1, PCDH17, PCDH9, PCK1, PCSK5, PDE4B, PDE4DIP, PDE6D, PDGFRL, PDK4, PDP1, PDPK1, PEG10, PEG3, PEX3,
PHYH, PIK3R1, PIK3R4, PIN1, PITPNC1, PKIG, PKM, PLA2G15, PLAAT3, PLAU, PLCB3, PNP, POLB, POLR3G, POP5, PPP1R15A, PPP1R3C, PRAF2, PRDX1, PRKAR2B, PRKCB, PRKCD, PRKCZ, PRPF4, PRSS2,
PRSS3, PSENEN, PSMD2, PTGDS, PTGER4, QDPR, RAB11FIP1, RAB31, RAB5C, RAD9A, RBP1, RBP4, REEP1, REG1A, REG3A, RGCC, RGS10, RGS16, RGS2, RGS5, RHOB, RHOBTB3, RIDA, RIMS3, RMC1,
RND1, RNMT, ROBO1, RPS6KA1, RPS6KA2, RRAGD, RTN3, RUNDC3B, S100A10, S100A6, SAT1, SCD, SCGB2A2, SDC4, SELENOP, SEPTIN6, SERPINA3, SERPINA5, SERPINB1, SERPINB9, SERPINE2, SERPINI1, SFTPC, SGCE, SGK1,
SH3BGRL, SH3BGRL3, SH3BP5, SHANK2, SIGIRR, SIK1, SIX1, SKAP2, SKP1, SLC1A1, SLC1A3, SLC25A4, SLC31A1, SLC38A1, SLC38A2, SLC39A14, SMYD3, SNCA, SNN, SOX4, SOX9, SPAG9, SPARC, SPATS2L, SPINK2,
SPTAN1, SRGN, SRP54, SST, ST6GALNAC5, STAR, STAT1, STC1, STK17A, STN1, STOM, STX1A, STX7, STXBP1, SULT1C2, SVIL, TAC1, TAGLN, TAX1BP1, TBC1D31, TBPL1, TBX3, TCEAL2, TCF4, TCFL5,
TECR, TENT5A, TFF3, TFRC, TIAM1, TIGAR, TIPARP, TKTL1, TLE4, TM4SF1, TM6SF1, TMEM135, TMEM14A, TMEM255A, TMEM41B, TMOD1, TMSB15A, TNFAIP3, TNFRSF12A, TNFSF9, TNIK, TNNT1, TOB1, TPMT, TPP1,
TPPP3, TPSAB1, TPSB2, TPST2, TRAK2, TRIM36, TSPAN13, TSPAN4, TSPAN7, TUBA1A, TUBB2A, TUBB2B, TUBB3, TUFT1, TWF2, TXNIP, UBE2B, UBE2N, UBL5, UCHL1, UCHL3, UCP2, VAMP1, VAT1, VCAM1,
VCL, VIM, VNN1, VWA5A, WDR47, WFS1, WIPI1, WWTR1, YPEL5, ZBED2, ZFP36, ZMAT3, ZNF277, ZNF331, ZW10

Decreased expression (475):
SINHCAF LTF ABCC4 PLCB4 AMMECR1 OBSL1 SPARCL1 SETD1B FOLH1B TNFRSF9 FST MAFF ZFP64 GINS2 TP63 TFF1 CYP1B1 FSTL1 PDGFA RRS1 CPE GTPBP8 MEIS3P1 OGFOD3 KRT19
SCAND1 GAD1 ID1 PTGIS SF3B3 ILF3 CBR3 IRAK1 GTSE1 CCND1 MUC4 SPAG7 HOXB7 KRT5 GOLGA4 DNPH1 EGFR HPGD HOXA10 SLC5A3 SCYL3 MSL1 MBD3 PDIA3 CD81
SFRP1 KIF23 CDK2AP1 GUCY1A1 ZMYND11 KRT14 SLC19A1 SCUBE2 MRPL57 NPY1R SPINK5 MLPH AUTS2 GOSR1 RPIA USP7 AKAP8 THBS1 ADAM12 ENPP2 TNNC1 COL6A2 STAG2 SOX17 CELF2
LOX FANCL ECPAS ACSL1 DCTD TLCD3A C1RL PDE4C ALDH1A3 WDR43 CCNA2 MCCC2 RCN1 MAOA SNAI2 CTBP1 AQP9 MARCKS KCTD15 CST3 REPIN1 MCM5 PPP1CB MDK IGF1R
CYC1 GEMIN4 JPT2 PGLS COL3A1 ECM1 ZNF512B CREBBP RAB25 UBE2E1 ANP32A ALDH3A2 COPS7A CFI ALCAM CLPX STC2 LYPLA1 RNH1 TBL1X CALML5 ATP5MC2 NAAA SENP6 C1orf116
THEM6 MYC AKAP1 IGFBP2 SERPINF1 LMNB1 RPL38 ADI1 CXCL8 FZD10 CPA3 GRHL2 DUT DKK1 KLK11 MZT2B LAT2 PCLAF PDE4A PLK1 MRPL15 TGFBI TSPAN12 ALG5 EIF5A
KPNB1 PSMD7 SLC27A3 DUSP3 TBL1XR1 SLC1A5 ST6GAL1 BCL11A HMGN3 ZHX2 MATN2 YBX3 ANK3 PIK3C2B CDKN1B C1R ZNF652 ECT2 CDK4 GBE1 PATZ1 SPR WNT5B AQP3 MAZ
TNIP1 LY6E BASP1 PDS5B SERPINA1 CDC20 HNRNPH1 SCGB2A1 POLE2 ZMYND8 SLC27A2 TUSC3 RPL37A SPDEF IRS2 RAD23A TOP2A SLC24A3 HOXB2 UPK1B FASN GSAP FXYD3 PDGFC ID4
FCER1A MANSC1 SLC39A6 PLEKHA5 FOXM1 A2M MRPS2 ADORA2B ACP3 DST PCNA ENSA TACSTD2 JRK CDC25A VEGFA ADCY1 CTSL KRT23 NIBAN1 XBP1 IFRD2 TMPO DACH1 ZBTB1
LMNB2 CFB MRPS16 ESR1 TACC2 PLAGL1 NRIP1 TYMS UBE2E3 CRISP3 CFLAR ISG20 ZIC1 SFXN1 CCNB2 BPIFA1 ACKR3 RPS4Y1 ARID1A SPINT2 TNS3 PWP1 NBN NKX3-1 HMGB2
RPS11 FKBP10 ZC3H4 ELOVL1 SULF1 USP22 NUP62 ZBTB38 CENPA COMT GALNT7 CHD3 MYO5C KLK3 GNG11 PUF60 CIAPIN1 SH3TC1 SP3 TFAP2C COL1A2 NCOR2 CKAP4 PDLIM4 MZT2A
TMF1 MFAP5 CEACAM5 BCL6 COBLL1 MTA1 HNRNPA0 PDZK1IP1 HELLS PHF2 TYRP1 CLEC11A CTSO GPX2 S100A8 NRP1 KIF20A MYH10 CXCL14 TP53 KRT13 FERMT1 ST7 AK4 BIRC5
EMG1 PRKAR2A BDH1 NFKBIA TWIST1 PRR16 HNRNPDL NUP50 CRYAB GABPB1 SPOCK1 SLC25A6 BCHE SUMO3 TUG1 MMP10 TMEM45A VCAN ESRP2 MMP12 COA3 SEC22B OXTR SMARCD2 MRPS18B
SLC7A11 KRT10 TPBG ATF5 PCDH7 SRSF1 DARS1 TGFB1I1 TPM1 CSDE1 WDR82 ATF1 PRR11 TRIB1 MED16 MEIS2 SERPINB3 FAP PAK4 ALDH5A1 MICALL1 PER2 SGSH TFPI2 S100A9
LOXL1 TDO2 RAD23B GAS2 COL6A3 ANP32B MMP7 LOC100129361 SERPINB2 KRT17 RABEP2 PRRX1 C2CD5 LRRC41 SRSF8 MKI67 SLC11A2 EXOSC8 EIF4G1 EPCAM TNPO1 ANGPTL2 CDH11 GRIA2 S100A12
SLC7A1 IGF1 KRT15 S100P CEBPD NMT1 XIST NSMAF SPON2 SEMA3C DPP4 ZBED1 OVOL2 UBE2C CDCA3 EIF2S3 HOXC6 CD79A LCMT2 FAS UFC1 STEAP3 SUV39H1 GSPT2 IFIT3
SLC35E2B NSD2 HOXA11 ALDH3A1 DLG5 GPNMB TCERG1 MTMR1 DEFB1 NME4 MSMB SLCO1B3 SMARCA4 VOPP1 IGHM GSTT1 MAGEF1 PLCB1 ANO1 RELN CA12 SON NXT1 JADE2 SLC35F2
HP YWHAE POU2AF1 NID1 EGFL6 COL18A1 CTDSP1 KLK2 STEAP1 CTDSP2 EFS FBXW4 KRCC1 KIF18B IGFBP3 MDFIC HDGF PRR7 LAMC1 GRWD1 GABRP IL1R1 SPRY2 PMF1 PTP4A3
TCN1 EMILIN1 GATAD1 CYREN TBC1D9 LY6D POSTN TRIM29 TLK1 ZMYM2 GTF3A MME SLC5A6 FOLH1 CCL19 IFITM1 ALDH3B2 CCL20 MUC16 TLK2 TSPAN8 GPAA1 KEAP1 IGFBP7 MTSS1

Gene set: BRD-A19037878_trichostatin A_VCAP_6.0_h_10.0_um
